Gene set: TAPBP
Species: Homo sapiens
Database: Harmonizome dataset CM4AI KOLF21J CRISPRi Gene Perturbation Atlas
Description: TAP binding protein (tapasin). This gene encodes a transmembrane glycoprotein which mediates interaction between newly assembled major histocompatibility complex (MHC) class I molecules and the transporter associated with antigen processing (TAP), which is required for the transport of antigenic peptides across the endoplasmic reticulum membrane. This interaction is essential for optimal peptide loading on the MHC class I molecule. Up to four complexes of MHC class I and this protein may be bound to a single TAP molecule. This protein contains a C-terminal double-lysine motif (KKKAE) known to maintain membrane proteins in the endoplasmic reticulum. This gene lies within the major histocompatibility complex on chromosome 6. Alternative splicing results in three transcript variants encoding different isoforms. [provided by RefSeq, Jul 2008] (NCBI Entrez Gene Database, 6892)
Set type: gene perturbation
Association: gene-gene perturbation associations by differential expression of gene A following perturbation of gene B
Measurement: gene expression by RNA-seq

Increased expression (206):
CXorf58, CST1, CYP2C19, XKR3, TBPL2, DRC5, LY96, DCST1, FAM228A, ARL14EPL, ASCL5, OLAH, CLEC19A, LCNL1, TNFSF4, GJC2, PLK5, CLEC5A, BHLHA15, ROBO4, SPINK4, GPR52, GPR55, CARD16, DNAJC5B,
PLVAP, HRH4, HMGCLL1, ELF5, INHBB, CSRP3, SPOCK2, PCDHB1, SLC35G6, SFTPB, ABCG5, C1orf141, CRH, CRX, SOWAHB, LBX2, GMNC, REN, ADAD2, OR10A3, SKOR2, CCL1, CDKN2B, PDE7B, ASB12,
TUBB1, TNFSF10, OR5V1, KLHL34, PNMA6F, ABCC12, PROX2, OR52K2, RDH8, SPATA25, KHDC1L, MAGEB1, MS4A5, ABCC11, FRG2C, DEFB109B, LOC124903372, HTD2, CFAP65, DDC, PTH1R, SPEM1, RHCG, LTK, IL1R2,
PGA5, ARL5C, RLBP1, ELAVL4, ISM2, RGS9BP, NKX3-2, RAET1E, SLC22A16, CCDC17, VSX2, UTS2, PGLYRP2, TBX3, SH3TC1, AWAT1, IL4, CXCL16, OR8D4, P2RY6, PTK6, EFCAB3, SLC6A17, NUTM2B, HLA-DQA2,
SLITRK1, HLA-DQA1, CHIT1, OTOP2, KCNJ16, ZBED6, BPIFC, SLX1A, HEPN1, CALML6, PDZRN4, P2RX1, POF1B, NOG, BTNL3, RETNLB, FNDC9, DUOX2, ITGBL1, MAP3K19, RSPH10B, PCDHGB2, PPP1R14D, PDCD1, PADI6,
PF4V1, ZIM2, CLIC3, ERVV-2, KRTAP5-2, POU4F3, IL25, DRC7, ADRA2A, OR52N4, GAL3ST2, ABCA6, ABCA4, SPACA3, TLDC2, ALDH8A1, LHX2, PSG5, SHISA3, RBBP8NL, MYOZ2, NLRP6, DBH, FCGR3A, NPR3,
NR2F1, SMCO1, LY6G6D, TAS2R46, ANKRD49, SLC37A2, LIN52, AAGAB, PARP16, MEGF10-DT, ELAPOR2, EPS15L1, CCDC181, ADGRD1, SCN3B, USP47, NGDN, STAMBPL1, TANC1, BHLHE40, MAF, C17orf113, CISD1, FMO2, ANG,
MYBPC2, C14orf93, B9D1, CHRFAM7A, VCX3B, ZNF534, PICALM, DPP10, ZNF34, LMTK1, NLRP10, NHLH1, CHADL, GJA5, ADAM11, GEN1, RTN4R, SLC38A9, SHPK, THG1L, POLR3D, MTMR6, CCDC157, KLHDC8A, CDCP1,
FAIM, SENP3, NXPE3, LRRC1, QSOX1, NAAA

Decreased expression (92):
OXCT2, FCN3, EBI3, NOXA1, NELL1, PLIN4, GYS2, RNF39, EVPL, GNAT2, MMP12, C10orf90, PSORS1C1, SULT6B1, NPIPA5, CTXND1, MUCL3, GPRASP3, STING1, CEACAM8, SPDYE6, TBX22, CD274, PLIN1, GABRA4,
FBLN7, RORC, HSPA1L, HK3, CALHM2, SAMD11, ZFP92, CTSF, CTSO, CFP, CDC20B, PRAF2, DPM3, COMT, COMMD3, REEP1, IFT74, ITGA2B, C1QBP, TUBB2A, ETFDH, MRPL10, MAP3K13, CNN2, MESP1,
SPTLC2, UBP1, ADGRD2, NFAM1, OR14A16, RGN, TIMM8A, IGFBP5, OAZ2, TSG101, DENND2C, ADAP2, ANXA9, RSPH1, NOX3, SLC25A25, SPOPL, PSORS1C2, WDFY1, HSPA5, KIF17, TM7SF3, SLC16A6, MAD2L2, PCSK5,
AMACR, AKT1S1, DPP6, MRPL34, SS18L1, MYO18B, CDC6, CXCL6, ETFB, C5AR1, IFNAR1, RAD9A, SPTB, TMEM59, C1orf52, TTC39C, RGS9
